Genes Down-Regulated In Genes Changed In HDACi 4B Vs Vehicle Treated Friedreich Ataxia Patient Blood Cells GSE30933
Homo sapiens, Enrichr library HDSigDB Human 2021

Study: GSE30933
Set type: gene signatures collected for Huntington's disease research
Resource: https://www.hdinhd.org/

Genes (510):
ABHD11, ABHD14A, ABITRAM, ACADS, ACE, ACO2, ACY1, ADAP1, ADCK1, ADI1, ADPRS, AFG1L, AFG3L2, AIFM1, AKT1S1, ALDH16A1, ALDOA, ALG1, ALG13, ALG14, ALG1L2, ALG3, ALG8, ALYREF, AMPD3,
ANAPC7, ANKHD1, ANKHD1-EIF4EBP3, AP1B1, AP2M1, AP5S1, APEX2, APOBR, APOOL, ARMC10, ARMC6, ARPIN, ARSB, ATF5, ATL3, ATP13A2, ATP2A2, ATP5F1D, ATP5MC1, ATP6V1F, AURKAIP1, B4GALT7, B9D2, BAALC, BANF1,
BCKDHA, BCKDK, BDH1, BLNK, BLOC1S5, BMP2K, BRMS1, CALML4, CALR, CARD9, CBR1, CCDC34, CCL2, CCNYL1, CCNYL2, CCNYL3, CDKAL1, CENPP, CETN2, CFP, CGAS, CHCHD10, CHCHD4, CHCHD5, CHCHD6,
CHMP2A, CHST14, CINP, CLEC4A, CLEC4C, CLN6, CLTA, CLUH, CNPY3, CNTLN, COA4, COA7, COG5, COG7, COMMD1, COMT, COPE, COPRS, COQ2, COQ7, COX15, COX8A, CPLANE2, CRTAP, CRYBB1,
CSF3R, CXCL11, CXCL12, CYB5D1, CYC1, DCPS, DDO, DDT, DDTL, DDX10, DDX49, DELE1, DERL3, DHRS4, DHRS4L1, DHRS4L2, DHRS9, DHRSX, DHX35, DHX58, DNAJA4, DNAJB12, DNAJC17, DNAJC3, DNPEP,
DNPH1, DOCK1, DOHH, DOK3, DPAGT1, DPCD, DPH2, DPP3, DPP9, DRAP1, DUS3L, EARS2, EBNA1BP2, ECHDC3, ECSIT, EIF4E2, EIF4EBP1, ELOVL1, ELP4, ENC1, ENDOG, EPS15L1, ERCC1, ERGIC3, EVA1B,
EXOSC5, F13A1, F8A1, F8A2, F8A3, FAH, FAM174A, FAM174C, FAM91A1, FARP1, FBN2, FBXO6, FBXW9, FECH, FERMT3, FMNL2, FOLR2, FOLR3, FUCA2, FUOM, G6PC3, GALK2, GATB, GBE1, GEMIN6,
GLYCTK, GMIP, GMPPB, GOSR2, GPATCH4, GPBAR1, GPR84, GRWD1, GSS, GTF2F1, GTF2IRD2, GTF2IRD2B, HAMP, HAUS4, HDGF, HEATR3, HGH1, HINT3, HMBS, HPS1, HSCB, HSD17B10, HSPH1, HYOU1, ICOSLG,
IDH2, IDH3A, IDH3G, IGFBP4, IL12RB1, IL3, IL7, INF2, INO80C, IPO13, ISOC2, ITFG2, ITPA, ITSN1, IVD, KCNJ5, KCNK13, KCNK6, KCNMA1, KIF22, KNOP1, LAIR1, LAIR2, LANCL2, LARS2,
LETM1, LGALS9, LGALS9B, LGALS9C, LILRA1, LILRA2, LILRA3, LILRA4, LILRA6, LILRB1, LILRB2, LILRB5, LNPEP, LOXL3, LRFN4, LRRC41, LST1, LYRM2, MAN2B1, MAP3K20, MARCO, MAX, MCM5, MED27, MED8,
METTL1, MGLL, MICOS13, MIIP, MIPEP, MKKS, MLEC, MLST8, MLYCD, MPDU1, MPHOSPH6, MRPL12, MRPL15, MRPL18, MRPL23, MRPL27, MRPL37, MRPL54, MRPS12, MRPS18A, MRPS7, MRTFA, MRTO4, MTG1, MTHFD1,
MTMR12, MVB12B, MX1, MX2, MYDGF, MYG1, MYO19, MYO1E, MYO7A, NAAA, NAGA, NAGLU, NAGPA, NAPA, NAT8, NAT8B, NDUFA10, NDUFA9, NDUFB2, NDUFS3, NDUFS7, NELFE, NFE2L1, NHLRC2, NIT2,
NLN, NME1-NME2, NME2, NME2P1, NOMO1, NOMO2, NOMO3, NOP16, NOPCHAP1, NR1H3, NR2C2AP, NRAS, NRP1, NRP2, NSDHL, NUBP1, NUDT16, NUDT3, NUPR1, NXF1, OAS2, ODC1, OPA3, ORAI2, OS9,
OSGIN1, OVCA2, PAK1IP1, PARVB, PARVG, PAX8, PBRM1, PCBD1, PCCB, PCK2, PDIA4, PDIA5, PDIA6, PDK3, PEMT, PES1, PEX10, PFDN6, PGLS, PHPT1, PIGW, PIWIL2, PLAGL1, PLK4, PLOD1,
PLOD3, PMF1, PMF1-BGLAP, PMM2, POGLUT3, POLA2, POLD3, POLR1C, PRCC, PRR11, PRSS36, PRXL2A, PRXL2C, PSEN2, PSMB5, PTGES2, PTGIR, PTPA, PTRH1, PTRHD1, PUM3, PUSL1, PXDC1, PYCARD, PYROXD1,
QTRT1, RABGGTA, RAD51AP1, RARRES1, RASSF4, RBM28, RBM3, RBM4B, RIN1, RNASEH2A, RNH1, RPF2, RPS21, RPS6KA4, RPUSD1, RRBP1, RRP9, RTCB, RTP4, S100A13, SAMD4A, SAMHD1, SCAMP2, SCARB1, SCIMP,
SCO2, SDHB, SDHC, SEC22C, SELENOS, SERPINF2, SETD4, SFXN4, SGPL1, SIDT2, SIGLEC1, SIGLEC24P, SIGLECL1, SIK1, SLC18B1, SLC25A14, SLC25A43, SLC27A3, SLC29A3, SLC2A8, SLC2A9, SLC35A2, SLC35A4, SLC35B1, SLC35D2,
SLC38A12, SLC38A7, SLC39A3, SLC46A1, SLC49A3, SLC52A1, SLC52A2, SLC5A6, SLC6A6, SMARCB1, SNRNP25, SNX11, SNX24, SNX6, SORBS3, SPAG7, SPATS2L, SPCS3, SPIB, SPOUT1, SPRYD4, SRFBP1, SRM, SRPRB, STAC3,
STEAP3, STIMATE, STK32C, SUSD1, SUV39H1, TANGO2, TAOK2, TARBP2, TEDC1, TFPT, THOC6, THOP1, TIMM44, TIPE2, TM2D3, TM9SF1, TMED1, TMEM192, TMEM255B, TMEM268, TNFSF13, TOMM40, TOR2A, TOR3A, TOR4A,
TPCN2, TREX2, TRIM14, TRIM25, TRIM47, TRMT1, TRPV2, TSPAN10, TSPAN4, TTF2, TTYH2, TUBB4B, TUBB6, TXN2, TXNRD2, UBFD1, UFC1, UQCC2, UQCR10, URB2, USE1, VAMP8, VAV2, WASHC2A, WASHC2C,
WDR12, WDR4, WDR90, YIF1B, ZBTB3, ZCWPW1, ZDHHC24, ZNF24, ZNF362, ZNRD2
